GSE134191 3 V 1 METFORMIN MOUSE
Mus musculus, Enrichr library RummaGEO DrugPerturbations 2025

Study: GSE134191
Set type: genes differentially expressed after treatment with a drug or compound
Resource: https://rummageo.com/

Up-regulated or higher (497):
Abca1, Abcg1, Ablim1, Acap1, Acp5, Acss1, Actn1, Actr2, Actr3, Adam19, Adamts6, Adgrg5, Ahnak, Akap13, Akna, Alkbh4, Ankra2, Ap3m2, Apbb1ip, Arap2, Arhgap15, Arhgap25, Arhgap30, Arhgap4, Arhgap45,
Arhgap9, Arhgdib, Arhgef1, Arhgef3, Arid4a, Arid5a, Arl4a, Arl4c, Arrdc1, Atg16l2, Atp8b4, B3gnt5, B4galnt1, Bach2, Baiap3, Bcl11b, Bcl2l11, Bcl3, Bicdl1, Bin2, Birc2, Birc6, Bltp1, Bptf, Brpf1,
Btg1, Btg2, Btla, Cacng2, Calhm6, Card11, Cbx7, Ccdc166, Ccdc69, Ccdc88b, Ccdc88c, Ccnl1, Ccr7, Cd160, Cd2, Cd226, Cd247, Cd27, Cd28, Cd37, Cd3e, Cd3g, Cd47, Cd48, Cd5,
Cd6, Cd7, Cd79b, Cd82, Cd84, Cd8a, Cd8b1, Cd96, Cdc42se1, Celf2, Cep350, Clcf1, Clint1, Cmtm6, Cnot6l, Coro1b, Cox7a2l, Cracr2a, Crebbp, Crebrf, Crlf2, Crlf3, Crybg1, Cst7, Ctla4,
Ctss, Ctsw, Cwf19l2, Cxcl16, Cxcr3, Cxcr6, Cyb561d1, Cyld, Cysltr2, Cytip, Cyth4, Dapl1, Ddb2, Ddx5, Dedd2, Def6, Dennd1c, Dennd2d, Dennd4a, Dgka, Dhx58, Dipk2a, Dmac1, Dnaja4, Dock2,
Dok2, Dop1b, Dpp4, Dusp23, Dusp5, Eef1a1, Eef2, Efr3b, Egr1, Egr2, Egr3, Eif3h, Eif3k, Elf1, Elf4, Elk4, Ell, Elmo1, Entrep3, Eomes, Epsti1, Ercc6, Etaa1, Ets1, Ets2,
Etv3, Evi2a, F2r, Fam107b, Fam3c, Fam78a, Fasl, Fcho1, Fgd3, Fgf13, Flt3l, Fmnl1, Fnbp1, Foxp1, Fxyd1, Fyb1, Fyn, Galnt6, Gfi1, Gimap4, Gimap8, Gli1, Glipr2, Gmfg, Gna15,
Gng2, Gpr132, Gpr171, Gpr174, Gpr18, Gpr183, Gpr65, Gramd1a, Gramd2b, Gramd4, Grap2, Grik4, Grk2, Gsdmd, Gstcd, Gstk1, Gtf2a1, Gzmk, Hcls1, Hcst, Hdac7, HLA-DOA, Homer1, Hopx, Hsd11b1,
Hsh2d, Hspa12b, Icos, Ier5, IFI27L2, Ifngr1, Ift38, Igflr1, Ikzf1, Ikzf2, Ikzf3, Il16, Il18rap, Il27ra, Il2rb, Il4ra, Inpp4b, Insl3, Ints6, Ipcef1, Irag2, Isyna1, Itgb2, Itgb7, Itk,
Itm2a, Izumo1r, Jak1, Jaml, Kctd2, Khnyn, Klf13, Klf2, Klhl36, Klhl6, Klk8, Kmt2a, Kmt2c, Kri1, Krit1, Krtcap3, Laptm5, Lasp1, Lat, Lax1, Lck, Lcp2, Leprotl1, Lfng, Lpar2,
Lpar6, Lpxn, Lrrc8c, Lsp1, Ltb, Ly9, Macf1, Man1a, Map3k8, Map4k4, Mbd2, Mbnl1, Mctp2, Med21, Mfhas1, Mfng, Mier1, Mif4gd, Mob3a, Mturn, Mx1, Myb, Mycbp2, Myh9, Myl12b,
Myo1f, Myo1g, N4bp2l1, Naa60, Ncf4, Nck2, Nckap1l, Nefh, Neil1, Neurl3, Nexn, Nfatc1, Nfkbia, Nfkbid, Nipbl, Nkg7, Nlrc3, Npm3, Nrros, Nsa2, Nsg2, Nt5e, Ntaq1, Numa1, Oas3,
Otulinl, Pabpc1, Pacsin1, Pag1, Parvg, Pcyt2, Pdcd1, Pde2a, Peli1, Pfdn5, Pglyrp1, Phf1, Pigo, Pik3ap1, Pik3cd, Pik3cg, Pik3r5, Pim2, Pip4k2b, Pitpnc1, Plekha2, Pnpla7, Pnrc1, Poli, Pou6f1,
Ppm1a, Ppm1j, Ppp1r16b, Ppp1r9b, Ppp3cc, Prex1, Prf1, Prkab1, Prkacb, Prkca, Prkch, Prpf38b, Prrt1, Psd4, Psmb9, Ptcd1, Ptger4, Ptk2b, Ptpn18, Ptprc, Rab19, Rab37, Rab8a, Rabgap1l, Rack1,
Rapgef6, Rassf5, Rbm41, Rc3h1, Resf1, Rflnb, Rgs1, Rgs10, Rgs14, Rgs2, Rhobtb2, Rhof, Rhoh, Rinl, Ripk3, Ripor2, RNASET2, Rnf114, Rnf125, Rnf213, Rpl10a, Rpl12, Rpl19, Rpl21, Rpl22l1,
Rpl24, Rpl29, Rpl36, Rpl6, Rpl8, Rps13, Rps17, Rps25, Rps26, Rps27a, Rps6kb2, Rsrp1, Runx3, S1pr1, S1pr4, Samhd1, Sash3, Sbk1, Scml4, Sdf4, Sdr39u1, Sell, Sema4a, Sla, Septin1,
Sgk1, Sh2d2a, Sh3bp1, Sh3kbp1, Sidt1, Sipa1, Skap1, Sla2, Slamf6, Slc14a1, Slc25a33, Slc39a2, Slx4, Snrpa, Snrpg, Socs1, Socs3, Sorl1, Spata13, Spint2, Srgn, Sri, Ssh2, Stat4, Stat5a,
Stk26, Stk4, Sugp1, Tagap, Tagln2, Tbc1d10c, Tbx21, Tbxa2r, Tcf7, Tcof1, Tdrp, Tespa1, Themis, Tle3, Tmc8, Tmem131l, Tmem156, Tmem229b, Tmem71, Tmie, Tnfaip3, Tnfaip8l2, Tnfrsf18, Tnfrsf1b, Tnfrsf25,
Tnfsf10, Tnfsf8, Tnrc6a, Tnrc6b, Lcp1, Tprg1l, Traf1, Traf3ip3, Trafd1, Trappc12, Trat1, Trib2, Trim25, Trim39, Trim59, Trp53i11, Trp53inp1, Tsc22d3, Tsen54, Ttc14, Ttc39c, Tut4, Txk, Txnip, Uba2,
Uba7, Ucp2, Ugcg, Use1, Vav1, Vps37b, Vsir, Wdr89, Wipf1, Ypel3, Zap70, Zbtb25, Zbtb7a, Zc3h12d, Zc3hav1, Zdhhc18, Zfp182, Zfp36l2, Zfp652, Zmat2, Zmym1, Zyg11b

Down-regulated or lower (986):
6430548M08Rik, Aar2, Abcd3, Abhd5, Abi2, Acot13, Acsl3, Acvr1, Adam10, Adam9, Adamts1, Adgrg1, Adgrl2, Aebp1, Afdn, Aff2, Agbl5, Ago2, Agrn, Ahnak2, Aif1l, Ak1, Ak4, Akr1a1, Akt1,
Aldh2, Aldoa, Alg14, Alx1, Alyref, Amotl1, Angptl2, Ank3, Ankmy1, Anln, Anxa1, Anxa5, Ap1s2, Ap3m1, Hap1, Aplp2, Apoe, Apold1, Apoo, Arf4, Arhgap21, Arhgef37, Arl11, Arl8b, Arpc1a,
Arpin, Arsg, Art3, Art5, Asah1, Asah2, Asf1b, Atad5, Atf6, Atn1, Atp11a, Atp13a2, Atp1a1, Atp5f1a, Atp5f1b, Atp5f1c, Atp5if1, Atp5mc3, Atp5mg, Atp5mj, Atp5mk, Atp5pf, Atp5po, Atp6v0a1, Atp6v0b,
Atp6v0c, Atp6v0e2, Atp6v1a, Atp6v1b2, Atp6v1d, Atp6v1e1, Atp6v1f, Atp6v1g1, Atp7b, Atp9a, Atpsckmt, Aurka, Aurkb, Axl, B3galt5, Bace2, Bcar1, Bcat1, Bcr, Bfsp2, Bhlhe41, Birc5, Bmpr1a, Bmpr2, Bnip3,
Boc, Bphl, Bpnt2, Brca1, Brs3, Bsg, Btbd3, Bub1, Bub1b, Bub3, Bzw1, C1qbp, C1qtnf6, C2cd2l, Ca14, Ca6, Ca9, Cacnb3, Cacng7, Cadm4, Calm3, Calr, Camk1, Camk2n2, Camkmt,
Canx, Capza2, Casd1, Cav2, Cavin1, Cbx5, Cc2d2a, Ccdc122, Ccdc13, Ccdc18, Ccdc47, Ccdc88a, Ccdc90b, Ccna2, Ccnb2, Cct7, Cd109, Cd44, Cd63, Cd74, Cd81, Cdc42bpb, Cdc42ep4, Cdc42ep5, Cdc50a,
Cdc6, Cdca2, Cdca3, Cdh19, Cdhr4, Cdk1, Cdk2, Cdk2ap1, Cdk4, Cdkl2, Cdkn1a, Cdkn2c, Celsr2, Cenpe, Cenpp, Cenpv, Cenpw, Cep170b, Cep290, Cers6, Cfl2, Chchd10, Chchd2, Chchd3, Chchd6,
Chmp2a, Chmp6, Chsy3, Cip2a, Cisd1, Cited1, Cited2, Ckap2l, Ckap5, Cks1b, Clcn5, Clcn6, Cldn12, Clmn, Cltc, Cmtm3, Cmtm4, Cnih4, Cnn3, Cntfr, Col16a1, Col4a5, Copz2, Coq7, Coq8a,
Coro1c, Cox5b, Cox6a1, Cox6c, Cox7a1, Cox7a2, Cox7b, Cox8a, Coxfa4, Cpeb4, Cpne4, Crb2, Creg1, Creld1, Crip2, Crmp1, Cryab, Cryl1, Csrp2, Cst6, Cstb, Ctc1, Ctdspl, Ctnnal1, Ctnnd1,
Ctsb, Ctsd, Ctsh, Ctsl, Ctsz, Cttn, Ctu2, Ctxnd1, Cul7, Cxcr2, Cyb5a, Cyb5b, Cyc1, Cyfip1, Cyp4v3, Dag1, Dbi, Dclk1, Dcun1d5, Ddr1, Ddr2, Ddx25, Decr1, Def8, Dennd2b,
Dgkg, Dhcr7, Dhrs13, Dhx35, Dip2a, Dip2c, Dixdc1, Dlst, Dmwd, Dmxl2, Dnai1, Dnph1, Dock1, Dock3, Dock7, Dpagt1, Dpy19l4, Dst, Dstn, Dync2i1, Dync2li1, Dynll2, Dzip1l, E2f1, Eci2,
Ect2, Efcab11, Eif4a1, Eif4h, Eif5a, Emc3, Eml2, Eng, Engase, Enho, Enpp5, Eogt, Epb41l4b, Epdr1, Ephb4, Epm2a, Epn2, Eps8, Erc1, Ercc6l, Ergic2, Ero1a, Espl1, Espn, Etfa,
Etv1, Evc2, Evi5, Extl1, Eya1, Ezh2, Fabp5, Fabp7, Fads2, Fam110a, Fam114a1, Fam135a, Fam149a, Fam171a1, Fam174b, Fam219a, Fam53b, Fbln1, Fbln5, Fbxl7, Fbxo5, Fbxw9, Fdps, Fer, Fermt2,
Fgd1, Fkbp4, Fkbp6, Fkbp9, Fmn1, Fmnl2, Fndc3b, Fnip1, Foxc1, Foxm1, Frmd6, Fsbp, Fscn1, Fth1, FTL, Fuom, Fxyd1, Gab1, Gab2, Gamt, Gas2l1, Gask1b, Gata2, Gatad1, Gbx2,
Gdf15, Gdf9, Gfpt1, Gjb2, Gjc3, Glrb, Glrx3, Cycs, Gmpr, Gnao1, Gnaq, Gnas, Gnb1, Gnb5, Gng11, Gng12, Gng7, Golm2, Gorasp1, Got1, Got2, Gpr137b, Gpr143, Gpr155, Gpr37,
Gpx1, Gpx8, Grip2, Grk5, Grn, Gtse1, Gulp1, Gyg1, Gys1, Gys2, H2ac25, H2az1, H3-3A, H6pd, Hacd1, Hacd4, Hadh, Hdlbp, Hebp2, Hemk2, Hfe, Hgsnat, Hhatl, Higd1a, Hint1,
Hk2, HLA-DQA1, Hmcn1, Hmg20b, Hmga2, Hmgb3, Hmgcs1, Hmgn3, Hmmr, Hmox1, Hnrnpab, Hoxa1, Hoxa10, Hoxd13, Hpgds, Hpse, Hsd3b7, Hsp90b1, Hspa5, Hspa9, Hspb8, Hspd1, Hspe1, Ica1, Idh2,
Idh3a, Idi1, Ier3, Ift22, Ift43, Iftap, Ikbip, Il17b, Il4, Inka1, Inpp5a, Inppl1, Insc, Insig1, Irx3, Itga9, Itgav, Bri3, Itpripl2, Jcad, Jpt2, Kcnj13, Kcnma1, Kctd15, Kctd17,
Kdelr2, KIAA0930, KIAA1217, KIAA2012, Kif11, Kif18b, Kif21a, Kif22, Kif23, KIF4A, Kif7, Kifap3, Klc4, Klf15, Klhl30, Klhl9, Knl1, Kpna2, Krt222, Lactb2, Lama4, Lamc1, Lamp1, Laptm4a, Laptm4b,
Larp4, Ldaf1, Ldha, Ldhb, Leprot, Lgals1, Lgr4, Lhfpl1, Lig1, Lig4, Lima1, Litaf, Lix1l, Lmna, Lmo7, Lonp1, Lpcat2, Lrfn4, Lrp8, Lrr1, Lrrc40, Lrrc75a, Ltbp3, Ltbr, Luzp1,
Lyplal1, Lzts2, Mad2l1, Maged1, Magt1, Man1c1, Maoa, Map1a, Map7d2, Mapk13, Mapk6, Mapk8ip1, Marcks, Marcksl1, Mastl, Mboat2, Mcc, Mcrip2, Mcts2, Mdh2, Mef2c, Meis2, Melk, Mertk, Mettl9,
Mgat4b, Mgst1, Micu1, Mif, Mindy2, Mindy3, Mki67, Mlana, Mlf2, Mlkl, Mlph, Mocos, Pfn2, Mpzl1, Mras, Mreg, Mrpl3, Mrps6, Msmo1, Mag, Mtch1, Mtch2, Mthfd1, Mtx2, Mxd3,
Myo10, Myo1e, Myo5a, Myo6, Myo7a, Nagk, Naglu, Naif1, Nav3, Ncald, Ncapg, Nceh1, Nckap1, Nckap5l, Ndc1, Ndrg1, Ndrg2, Ndufa12, Ndufa3, Ndufab1, Ndufb7, Ndufb9, Ndufc1, Ndufc2, Ndufs5,
Ndufv3, Necap2, Nedd4, Neo1, Nfic, Nhsl3, Niban2, Ninj1, Noct, Npc1, Nphp1, Npnt, Npr1, Nr2f1, Nr4a3, Nrcam, Nrp2, Ntmt1, Nucks1, Nudt9, Nusap1, Oaf, Oat, Oca2, Ogdh,
Optn, Orc6, Osbpl1a, Osbpl6, Osmr, Oxct1, P2rx7, P3h1, P4hb, Pak1ip1, Pakap, Pank1, Pank3, Pard3, Parvb, Pbdc1, Pbk, Pcbp1, Pccb, Pclaf, Pcna, Pcolce, Pcyox1, Pdap1, Pdcd5,
Pde10a, Pde4a, Pdia6, Pebp1, Peds1, Peg10, Pex5, Pfkl, Pgam1, Pgk1, Phb2, Phc1, Phka1, Phlda1, Phlda3, Phldb1, Phykpl, Pi4k2b, Pianp, Pick1, Pigl, Pigq, Pik3r3, Pimreg, Pja2,
Pkia, Pkig, Pkm, Plcb4, Plekhg5, Plekhg6, Plk1, Plod2, Plpp2, Pls3, Plxna1, Plxnb2, Plxnd1, Pmpcb, Ppargc1a, Ppfibp1, Ppia, Ppm1g, Ppp1r26, Ppp5c, Prdm16, Prdx1, Prdx2, Prdx4, Prkar2b,
Prkra, Pros1, Prph, Prrg2, Psma1, Psmb7, Psmc1, Psmc6, Psmd11, Pter, Ptgds, Ptges3, Ptk2, Ptms, Ptov1, Ptp4a1, Ptpn14, Ptpn21, Ptpn3, Ptprs, Ptrh1, Puf60, Pmp22, Qki, Qser1,
Qsox2, Rab11a, Rab11fip5, Rab17, Rab27a, Rab28, Rab32, Rab38, Rab7, Rac1, Rai14, Ralb, Rap1gap, Rap2b, Rapgef3, Rapgef4, Rasgrp3, Rassf8, Rcan3, Rec114, Reep3, Renbp, Retsat, Rfc5, Rhbdf1,
Rhobtb3, Rhod, Rhou, Rlim, Rnd2, Rnf128, Rock2, Rpgr, Rpn1, Rpn2, Rps27l, Rps6ka6, Rrm1, Rrm2, Rtca, Rtkn, Rtn4, Rusc2, Rusf1, Ryk, S100a1, S100b, Sack1h, Sbf2, Scn8a,
Scpep1, Scrg1, Scrn1, Sdcbp, Sdhb, Sdk1, Sdsl, Sec14l2, Sec63, Selenof, Selenoh, Selenom, Selenos, Sem1, Sema3b, Sema6a, Sema7a, Serbp1, SERF1B, Serpinh1, Sgcd, Sgcg, Sgip1, SGO2, Sgpl1,
Sh3pxd2b, Shc4, Shox2, Shroom2, Sirpa, Slc16a3, Slc18a1, Slc24a5, Slc25a10, Slc25a13, Slc25a3, Slc25a4, Slc25a5, Slc2a5, Slc2a6, Slc30a9, Slc31a1, Slc35a1, Slc35f1, Slc39a14, Slc3a2, Slc44a1, Slc45a2, Slc48a1, Slc4a2,
Slc4a3, Slc4a5, Slc61a1, Slc6a17, Slc6a6, Slc6a8, Slc9d1, Sltm, Smo, Smpd1, Smtn, Snca, Snd1, Snta1, Snx1, Snx10, Snx8, Sorbs1, Sorbs3, Sord, Sort1, Sox10, Sox6, Sparc, Sparcl1,
Spats2, Spc25, Spdl1, Specc1, Spg21, Spin4, Spire1, Spmip4, Spsb4, Sqle, Sqstm1, Src, Srprb, Srxn1, Ss18l2, Sspn, Ssr1, Ssr3, St13, Stard8, Stau2, Steap3, Stom, Stx12, Stx19,
Stx3, Stx7, Stxbp1, Sumf1, Supt3, Suv39h2, Swi5, Syde1, Syne2, Syngr1, Sypl1, Syt4, Syt9, Tacc3, Tbc1d16, Tbc1d19, Tbc1d31, Tbca, Tbx2, Tbx4, Tceal8, Me1, Tcf7l1, Tcf7l2, Tcn2,
Tecpr1, Tecr, Tedc1, Tfeb, Tiam1, Tigd4, Timm8b, Timp1, Tinagl1, Tjp1, Tjp2, Tlcd4, Tlcd5, Tlr3, Tm4sf1, Tmcc2, Tmem116, Tmem144, Tmem17, Tmem176b, Tmem205, Tmem245, Tmem51, Tmem9, Tmf1,
Tmpo, Tmtc3, Tmx2, Tmx4, Tnfrsf11b, Tnfrsf19, Tns3, Tom1l2, Top2a, Tpd52l1, Tpi1, Tpm1, Tpp1, Tram2, Trip13, Trip6, Troap, Trpm1, Tsc22d1, Tspan12, Tspan3, Tspan4, Tspan6, Tspan9, Ttc21b,
Ttc8, Ttyh2, Tuba1a, Tuba1b, Tuba1c, Tubb3, Tulp3, Txn1, Txnrd3, Tyr, Tyro3, Uap1l1, Ube2c, Ube2e2, Ube2l6, Ube2m, Ube3c, Ugp2, Ulk4, Unc5c, Uqcr10, Uqcr11, Uqcrb, Uqcrc1, Uqcrq,
Vamp8, Vcl, Vcp, Vdac1, Vdac2, Vdac3, Vegfa, Vegfb, Vgll3, Vill, Vim, Vps35, Wdfy3, Wdr6, Wfikkn2, Wfs1, Wipi1, Wnk4, Wtip, Wwc2, Wwtr1, Xpnpep1, Ybx1, Ybx3, Ywhab,
Ywhae, Zdhhc2, Zfand5, Zfp462, Zfp532, Zfp575, Zfp697, Zfp704, Zic5, Zw10, Zwilch
